Gene set: ISL1
Species: Homo sapiens
Database: Harmonizome dataset CM4AI KOLF21J CRISPRi Gene Perturbation Atlas
Description: ISL LIM homeobox 1. This gene encodes a member of the LIM/homeodomain family of transcription factors. The encoded protein binds to the enhancer region of the insulin gene, among others, and may play an important role in regulating insulin gene expression. The encoded protein is central to the development of pancreatic cell lineages and may also be required for motor neuron generation. Mutations in this gene have been associated with maturity-onset diabetes of the young. [provided by RefSeq, Jul 2008] (NCBI Entrez Gene Database, 3670)
Set type: gene perturbation
Association: gene-gene perturbation associations by differential expression of gene A following perturbation of gene B
Measurement: gene expression by RNA-seq

Increased expression (244):
CD274, GJB5, FFAR4, GFAP, CEP295NL, C19orf67, GPR22, PTGFR, ADAMTSL5, GUCY2D, ZNF556, SKOR2, CNTNAP4, TSGA13, LURAP1L, MYO7B, HTR6, USP26, AKR7L, VWA5B2, CD19, TMEM176B, TRIM10, FGL2, TDRD6,
CELA1, TPPP, ITIH2, ABCA4, CHRNA10, KIAA1755, SCIN, OR5A1, OR51A4, PITX3, CACNG3, STK31, CRYAA, LDHC, CPB1, CPB2, ACVRL1, DLL4, SHE, MISP, B3GNT3, AVP, JCHAIN, GALR3, LOXL4,
C1orf232, MYH6, SIM1, ELOVL3, IKBIP, TBC1D3L, ADRB3, TTR, LRTM3, HTR3B, GATA1, C2orf72, ST6GALNAC1, MCHR2, C8orf90, LOC124903233, SMIM43, H3C3, H2AC19, DUSP29, CCDC198, GMCL2, MMP24OS, CLEC10A, GATA2,
OSTN, PRB4, PCDHA2, RAB44, ACTL10, ATP13A4, ELAVL4, HBA2, ACR, WEE2, SBK3, CLEC3A, ANXA10, C10orf67, SLC22A8, LTK, GPR85, SHC4, PTH, LRRC3C, PGLYRP2, CCR9, PIWIL3, NHLRC1, CFHR3,
DEFB107B, PCDHGB4, FOXE3, CABP7, MBOAT4, TIGIT, C2orf66, DYTN, COX7B2, CHI3L2, PDCD1, IFIH1, P2RX3, KIF4B, TMIGD3, POU3F2, LRCOL1, PCDHGA2, KCNK3, DPRX, TAS2R50, TNN, PRM1, GPR12, EFCAB9,
LCT, CPSF4L, TRADD, OR56A3, SLC6A12, NOG, TCEA3, MAB21L2, ENTPD3, CARNS1, CATIP, AOC1, CD80, ZBED6, VMO1, KCNH3, NNMT, CCNO, TEX38, TGM3, SH2D6, NPY2R, PPP1R3G, TTC22, SMPD1,
PF4V1, GOLGA8K, GPRC5D, GALNTL5, NAT16, TMEM86B, GLT6D1, PENK, GH2, SST, CLEC1A, HLA-G, SLITRK1, ADGRF5, SERPINB3, PDCD1LG2, PI15, PCDH19, GJA4, IQUB, PLA2G4B, NME8, PDGFA, BCO1, JCAD,
ZNG1B, KCNRG, CATSPERD, TRAM1, INAFM1, SH3BGRL, GLMN, TYW5, SVIL, NASP, CPNE9, NBPF3, FMNL2, PLIN2, EHMT1, TMEM132E, PNKD, C2CD2, TENM3, VPS9D1, HIPK2, LRPPRC, NADK2, SCLT1, CPSF7,
S100B, PCDHB10, MASTL, SYT16, JAGN1, DOCK3, MZT2B, SMARCA4, MYO3A, ZNF32, COMMD1, NDRG2, TMEM134, PADI4, TMEM82, PTPRQ, RAD17, RAB3GAP1, CTNND1, KCNT2, THBS1, THSD7A, F13A1, SCML2, TMEM175,
CAPZA1, KCTD10, KMT2A, TTF1, GOLT1A, ESF1, CHN1, CPNE4, HAPSTR1, TLNRD1, SLC2A11, PLAT, BSCL2, TTC27, CHRM5, PCLAF, SYN1, DCC, FAM81A

Decreased expression (135):
C16orf54, PROB1, ADTRP, DRICH1, TTC21A, MUC6, NANOS3, KLHL35, RNF157, DNAI2, KLF9, ACSM1, MYCT1, APOA1, PFKFB1, PADI3, SLC28A1, RTN4RL1, CD86, YY2, PLK5, C9orf152, BRINP2, C17orf114, AKIRIN1,
SKIL, CFAP126, NYX, PXDC1, SPI1, VEGFD, BCL3, JAML, TM4SF19, ADAM12, ALKAL1, MOS, ARHGAP15, AKR1D1, SIGLEC15, ADAMTS15, NRIP2, FSHR, GLIPR1L2, PDE1B, SIK1, FAM178B, TTC39A, NEIL2, RPL9,
PRPS2, FAM216A, HNRNPL, CYP2B6, MRO, AURKC, HERC4, ZNF699, CFLAR, SLFN13, NTAN1, THAP2, TMEM87A, CFAP73, AP1B1, PLEKHF1, UBP1, HYAL2, VCX, FLT3LG, ARL5B, TCEAL9, MPZ, SET, TNFRSF13C,
RASD1, IQCN, TRIM17, ANGPTL4, LTBP3, LIN28B, PRRG2, SIT1, GPR156, RUNX1, H1-1, OXNAD1, ENTPD5, TP53TG5, RYR3, CLDN1, SCN1B, CEP295, ARFIP1, NCEH1, FGF11, SFXN4, ADAM11, PPP4R2, TIGD1,
GCC1, AXIN1, MGA, RIPOR1, B3GLCT, PRR14, ZNF141, ANAPC13, ANKLE2, MMAA, BLVRA, MAP1LC3B2, FH, CHMP2B, TGIF1, USP39, ZNF507, VAMP7, PIK3AP1, ZNF8, SERBP1, RPL3, DGAT1, DLL3, PLPP7,
COMMD2, CDC42SE1, POMP, STK16, MPC1, TSTD1, ENO1, ULK4, NACAD, KIF26B
